# TRAF4

Organism: Homo sapiens
Source: Harmonizome dataset LINCS L1000 CMAP CRISPR Knockout Consensus Signatures
Set type: gene perturbation
Association: gene-gene associations by differential expression of gene A following perturbation of gene B
Measurement: gene expression by L1000 assay

TNF receptor-associated factor 4. This gene encodes a member of the TNF receptor associated factor (TRAF) family. TRAF proteins are associated with, and mediate signal transduction from members of the TNF receptor superfamily. The encoded protein has been shown to interact with neurotrophin receptor, p75 (NTR/NTSR1), and negatively regulate NTR induced cell death and NF-kappa B activation. This protein has been found to bind to p47phox, a cytosolic regulatory factor included in a multi-protein complex known as NAD(P)H oxidase. This protein thus, is thought to be involved in the oxidative activation of MAPK8/JNK. Alternatively spliced transcript variants have been observed but the full-length nature of only one has been determined. [provided by RefSeq, Jul 2008] (NCBI Entrez Gene Database, 9618)

Increased expression (250):
SIRT3, XIC, MYBPC1, SERPINA1, LEF1, MMP7, TACSTD2, DHRS2, MSMB, KLHL41, IRS2, CFI, CYP4B1, PTN, ALDH5A1, ALOX5, SERINC5, ACTA1, GREB1, YBX3, SFRP1, NTRK2, CRYBG1, TNNC1, EHD3,
KRT15, MSLN, MYL2, CA3, CRYAB, ARG2, GAPDH, OGN, VPREB1, NEFH, SCNN1A, MAFB, TNNC2, LGR5, TTN, SYT1, AQP3, CKM, SCGB1A1, MGP, HOXC6, S100A11, SLC2A5, MYL1, ADD3,
MYH2, MME, KLK2, RCBTB2, VCAN, FILIP1L, SLC30A1, NDNF, TNFRSF21, SORL1, AQP1, POU4F1, WASF1, PELI1, GPM6B, SLPI, C3, COQ8A, EIF2S3, EGFL6, CES1, IGFBP6, BTG2, CHRDL1, AZGP1,
SMPX, APOD, IL17RB, TPM3, SPINK1, DNTT, TRIM22, SERPINA5, CSRP2, TGFBR3, CLDN10, PRKCB, ZDHHC11, KRT14, APLP2, ATP1A2, MYOT, TMEM135, RBM34, CYP1B1, TPPP3, LDB3, TNNI2, BACH2, ZFP36L2,
PHLDA1, KLK6, LGALS3BP, SPRR3, OPN3, CDH1, IFI16, FHL1, INAVA, LPAR6, ID4, GAS7, ACTN2, DEPTOR, ACP3, CSRP3, IFITM1, KLK3, PCSK5, COL14A1, RADX, EEF1A2, COL4A3, CDKN1A, F5,
AGT, PDLIM5, LAMC2, KRT13, ALB, TNNT1, TSPYL5, IL1A, CDH3, SPON2, ADO, MUC16, MAGED1, MKNK2, BHLHE41, MYL11, ECM1, GSTP1, SLN, SH3YL1, DNMT3A, FHOD3, MYL6B, FMO1, ZBTB16,
CAPN3, ATP2A2, JAK1, HSPA1A, GALNT14, WNK1, PDE4DIP, GABRP, QPCT, STK38, AEBP1, PTPRE, PLLP, SECISBP2L, ZNF195, NARS1, CCND2, SNCA, IRAK1, FGB, PTP4A3, ATP2A1, HSPA8, RRAD, CRISP3,
S100P, MYOM2, CCN2, TMX4, PCDH9, CASP10, ANK2, IGF2BP3, PEG10, LDHB, MAL, HEATR1, DPP4, FAM111A, ANXA11, STEAP1, NLGN4X, PKP1, SORBS1, TNFAIP2, RGCC, PCBP2, PLCB1, CCDC69, MX1,
AKR1C2, NELL2, AKR1C3, THBS4, AZIN1, TPD52L1, TIGAR, TCAP, PYGM, CKMT2, MYBPC2, STK32B, ZBED2, MUC5B, FBLN5, GRB7, OPTN, ARHGEF3, KMT5B, MATN2, SLC19A2, COX6A2, KLF10, PTPN13, DPYSL2,
ASS1, MAGEA4, TMPRSS11E, FGF13, KRT19, SPAG1, NPY1R, MAOB, ARID4B, SC5D, RTCA, SSPN, RBM38, BTG1, MAGEA3, SLC6A14, SLC34A2, SNX1, MAGEA12, MAPK13, COBL, KLK11, PNMA8A, MTF2, SOX4

Decreased expression (250):
TIMM22, RPS4Y1, CXCL9, SNX11, ADAMDEC1, ACKR3, CD40, IDO1, DNAJA3, SAMSN1, AURKB, PMP22, POLG2, PLOD2, ZG16, CA2, DNASE1L3, LGALS13, MMP12, LGALS4, CTNND1, ALDOA, CCL19, TOX3, FST,
ARHGDIA, ARG1, PLEK, CD36, PSMD10, HOXB7, MARCKS, TGFB1, EPB41L4B, ACTN4, CLCA1, CXCL10, SRGN, BCL2A1, CSF2RB, FAM162A, SOX9, CCR7, BEX3, TFRC, CA12, HOXB6, SPINK2, CLTB, TFF3,
SH3BGRL, DEK, POSTN, MS4A12, MAP7, PCK1, FOXF1, CCR5, S100A7, PCGF2, UGT2B17, ENPP2, ADH1C, PXDC1, GBP1, TMEM14B, CTSG, LOXL2, EGLN3, CBS, SFN, PRG2, RGS1, JMJD6, VEGFC,
FASN, LOX, IRX5, HSD17B2, SLC25A14, LASP1, IGFBP1, TPM4, GNG12, C1QA, CNOT7, ANO10, GRWD1, ALCAM, PAK4, CRELD2, GATA6, FBL, SLC39A14, MAB21L2, ZNF580, CBX1, SYT17, EPHB2, CRLF1,
GUCA2A, COX17, DCXR, SNU13, ACTN1, UGT2B15, L1CAM, ENO1, P4HA1, CLC, CD83, SHB, RNASE1, CD164, CENPM, HTRA1, NETO2, CMAHP, HHEX, CENPX, CRIP2, AKR7A3, CREB3L1, MARCKSL1, CXCL12,
FSCN1, FABP1, RAB32, CCL8, PITPNC1, KLF4, LIMA1, CALR, RUVBL1, SLC26A3, CREM, NAT2, ILK, GPR183, HINT1, HOXB5, ARMCX6, REG1B, LSM5, TTLL12, PDLIM7, RASGRP3, NXN, LORICRIN, HDAC9,
SRM, FERMT2, BAAT, MTA1, SH3BP4, ATP13A3, MMP9, ADORA2B, EVI2A, CCL17, KRT10, SLC37A4, MCTP1, NLE1, ADAM28, CDC42BPB, TMEM14A, HMGCS2, CXCL14, CRK, ATP6V0A1, CALML3, NVL, TCEAL9, NR1I2,
ADAM19, SSR1, SNX6, MCOLN1, RGS3, ODC1, HMGB2, SDC1, SST, ZNF175, DUOX2, NSF, CST7, MIR124-1HG, TSPAN4, VOPP1, RUNX3, SLAMF8, AXL, CBX6, PSMA7, UBE2Z, ATP2B1, SLCO2A1, GREM1,
FTH1, PLA2G2D, PFN2, ADSL, LYRM4, FPGS, TMEM158, HLTF, PLK1, DFFA, NNMT, FGL2, IL21R, OLFML2A, RAB3IL1, SIPA1L3, CYBRD1, JCHAIN, FCER1G, GEMIN2, PRSS8, RPA3, PTPRO, FKBP10, PRR7,
F12, GPR137B, P2RY13, TFR2, MMP1, RND3, SH2D4A, ZEB1, IGFLR1, NME1, SLC25A1, SLC2A4RG, CD2, CSTF2, RHOF, DLGAP4, HOXC8, ZBTB38, SCGB2A2, GNAO1, BIRC5, PTP4A1, SSBP3, POLR1E, DIPK1A

Link: https://ncbi.nlm.nih.gov/gene/9618
